Organism: Mus musculus (genes given as human orthologs)
Source: Harmonizome dataset RummaGEO Gene Perturbation Signatures
Set type: gene perturbation
Association: gene-gene perturbation associations by differential expression of genes across RNA-seq samples from NCBI GEO
Measurement: gene expression by RNA-seq

Increased expression (392):
TNFRSF11A, GNL3, GTPBP4, TNF, PTP4A1, MAT1A, AEBP2, SYT12, CRMP1, PWWP2A, CEMIP, PPP2CA, RPL19, TSR1, PYROXD1, GARIN4, GPRIN1, RPL32, CCZ1, SLC39A11, NOP56, MYC, POU3F1, SLC16A3, OAF,
TPH2, LOC107985101, RCAN1, SHISA4, IGF2BP1, HS3ST5, APOM, RGS1, OOSP1, NAA16, MARCKSL1, METRNL, NHLH1, MAB21L3, IER5L, CCDC43, CSTB, ETF1, SMNDC1, THOC6, STEAP4, COXFA4L3, NOC2L, LIF, PPP4R2,
PHF23, AREG, RMP64, HPGDS, PGF, FAM50B, WDR46, LACTB, EREG, POLR1E, CD63, CHAMP1, CCK, MCM10, RRP8, PDK4, TMEM176A, PSTPIP1, PES1, GPX1, HTR4, RRP36, TRA2B, RHBDF2, STING1,
PSRC1, NFIL3, MYD88, PFDN4, SRSF3, YTHDF2, DCLK1, NEK6, SERPINB2, GLRA1, RPL12, CNTF, PTPN2, THAP1, BID, CTPS1, SRM, NKX3-1, MTNR1B, PINX1, PUS1, NPY, PTGS2, GDA, WEE2,
FAM110C, PTGER4, PTGES, OSMR, PSCA, RPF2, ACTR3, DDX27, DCAF13, SACK1G, ST3GAL4, TNFSF8, AFG2A, ENC1, FASTKD4, IFI30, IFI27L2, FST, IKBKE, GLIPR1, SH3BGRL3, TIMM44, EIF3D, MUC17, FOXS1,
POLR1D, GFER, MARCHF5, ASAP3, SYCP2, ATG9B, EIF6, MRM3, SUN3, SLC7A11, CYRIB, H2AC4, DPH5, RPS27L, ELL2, MTNAP1, RHOC, SNX7, GGCT, PIN1, GRXCR2, NHEJ1, LAT2, NIP7, ISG15,
AOC2, BLOC1S2, PDCD1, CCL20, GTF2F1, ERFE, PPP2R2A, IL20RB, DLX2, PDLIM7, ATOX1, FCF1, RAB20, TREM2, GNL2, PLAUR, FSCN1, SURF2, TMEM95, BCL3, CPXM1, DLX1, TNFRSF12A, S100A14, PLA1A,
UGCG, VMP1, RASGRF1, MRPL1, DNAJC25, GTF2H1, LYSET, TNFRSF9, RAI14, IRF7, TUBA1C, CD320, FUT2, KCNJ14, ACKR1, RUFY3, TXNL1, TMPRSS3, PADI6, ADM, THYN1, NUCLEOLIN, HNRNPC, TEX46, PHLDA1,
SDAD1, CTC1, NOAZFP, PA2G4, CDKN1A, CXCL13, ANKEF1, AMBP, CDC42EP5, C12orf75, TCERG1, CMSS1, GTF2F2, ADSL, ODC1, CUL3, U2AF1, NOB1, GRWD1, INHBA, TERB2, PPRC1, EFCAB3, HAS2, SBNO2,
TRMT61A, AEN, DDX20, SLC26A4, TGIF1, IL2RA, TATDN1, CLU, CCT3, AAAS, SRA1, DSPP, KCNK1, SOCS3, TAF1D, CNBD2, BPIFB2, TIMM10, TXNRD1, RHOU, CHIC2, LRRC59, METTL1, RND3, METTL16,
REXO2, TIMP1, MDH2, PLIN2, EEF1E1, CCL2, RAMP3, POLR1G, PRLH, MEMO1, WDR43, GPR176, ARRDC4, LITAF, ASNS, RSL1D1, DAPP1, NOL12, ERCC8, BIRC2, HIRIP3, ELOB, MYBBP1A, SLC19A2, HSPA9,
RASSF1, HMGA1, DONSON, NOP58, AIMP2, ATP6V0C, ACOD1, BDKRB1, LARP6, ENO2, FHL3, IVL, AK2, DDX10, IPO4, DIS3, ANKRD37, LRG1, DNAJC2, PRR16, PSPC1, RRP15, HPRT1, SNRPC, ALDH1L2,
GFPT2, NOP2, SMG5, BRIX1, NUDCD2, BOP1, ORM1, MAB21L2, OSM, SEPHS2, SPMIP1, PTRH1, DBX2, ATP4A, CYP7B1, BYSL, ADTRP, SRP68, LELP1, YKT6, NFKBIZ, UTP18, MREG, CA6, LACC1,
MRPS18B, MDM2, IL1R1, LCN2, MRPL17, CRHBP, RRP12, OCSTAMP, MSC, CCDC86, NAA15, MRPL54, SPRED3, PRMT3, SMYD5, DTX4, RNF2, CH25H, IGF2BP2, SRXN1, SERPINB5, HMOX1, MAPKAPK2, RIN1, RNH1,
KTI12, BCL10, ENTPD7, POC1A, CD80, SFPQ, B4GALT5, OLFM4, SLC35B1, CTSZ, RNF149, NR5A1, PRSS16, ADORA1, ANAPC7, SLC32A1, RGS16, HP, ALKBH1, RPP38, PNO1, INHBB, BMAL1, NSRP1, KRT16,
FTSJ3, CP, ADAM30, ABCB1, TGM1, RGS8, NUP50, UCK2, POP1, MRPL45, SLC20A1, PDE12, EPHA2, CD14, DRD4, FOXH1, RPS2

Decreased expression (353):
CYP19A1, LDAF1, TET3, ADGRA3, KIF16B, FYCO1, ATXN1, MAMLD1, WNT2B, PLEKHB2, KCNK3, FGFR4, CHPT1, SFXN3, ANG, WNT10B, ADAMTS10, DNAAF9, JMJD8, RFTN2, DCUN1D2, FAM149B1, SLC49A4, METTL24, NRN1,
COL17A1, SCN3A, TSPAN2, TCF21, SPTB, DOCK8, CARD11, SETD1B, PLEKHA2, ZNF532, GLE1, GANC, YPEL1, LBH, SEPTIN3, RNASE2, PER3, CTSF, AHNAK, ABCA2, MAVS, CARD6, GPRC6A, ASB13, SNED1,
FOXF2, ZNRF3, C2CD2, PLCE1, SLC13A4, TMEM44, FAM184A, CADPS2, ZNF318, PLAC9, DHX57, MTSS1, F7, MYO6, NOX1, SEC14L3, SYNM, LRRC17, TRERF1, MPV17L, SYNE2, LEF1, TTL, CREBL2, HLA-DMA,
COL4A5, ZBTB14, GLIS2, THBS3, PNKD, FRMPD1, GTF2I, NUAK1, CX3CL1, SLC27A3, PIGM, TMEM278, ANGPTL2, DENND2A, ZC3H7B, CNNM3, ARHGEF18, CDC42EP3, PLEKHA6, PNPLA5, ADD1, ARID3B, ZFYVE21, SMAD9, VSNL1,
TRIM35, SCRN1, CDIPT, TLN2, PCCB, EXD2, DIPK2A, GLTP, PIK3R1, MCOLN1, AGO1, CLSTN2, COBL, ALCAM, PIK3C2B, PCOLCE2, NAALAD2, SLC2A8, TEF, GRTP1, RASSF3, NFIX, EML1, TMEM38A, FRMD4A,
SBK1, EVI5L, GGTA1, PSKH1, HPCAL4, NMUR1, NDRG3, ADRB1, LMNTD1, CYB561A3, CHD3, PIK3IP1, NIPA1, B4GAT1, ABCD1, WNT2, FAIM2, SMARCA2, PPP1R14A, MIP, LANCL1, RDM1, EIF4EBP2, GPR155, NUP210,
FHL1, EVA1B, KEL, TPCN1, RECK, SLC38A9, KCTD7, CERS4, CCND2, SCX, TIMP2, SLC44A2, CAMK1, HNRNPUL2, ATP2A3, FAM78A, SLC22A23, DHDH, APBB1, VMAC, HTR2C, RFLNA, NKAIN1, GSG1L, KCNF1,
FMO2, PDE5A, ENPP5, CHD6, GREM2, MEGF6, FGF1, FZD2, KDM1B, MACO1, C1QTNF2, TRPC6, SLC9A9, SETD7, RNASE4, LTBP4, CDH16, SLC48A1, DYNLL2, TNFRSF19, FIBIN, KAT14, ARID2, FGFR3, TNFSF12,
KANK4, SMAD6, PGR, OSBPL5, NCSTN, PFKM, SPECC1L, ZNF664, PIEZO2, PLCB2, WDFY4, MAPK3, RBL2, PTGFR, ADAMTSL3, RTN2, CST11, PANK1, FAM24A, PTPN3, ARF3, STK10, TBX2, GUCY1A2, DYNC1LI2,
CRIM1, ZGPAT, NUDCD3, HHIP, MARCHF8, TMEM201, SCARF1, CLASP2, RAB6B, NCK2, LYSMD2, ALDH6A1, CYP27A1, PI4KB, INPP5A, UBN2, RASGEF1A, ADD3, SETD3, CHST3, NDST1, MS4A12, MAOB, RERE, PTCH1,
CPS1, SLAIN2, EHHADH, ELOVL5, GSN, IDS, DYRK2, CPM, KIAA1958, SLC39A2, ARHGAP21, ACSL1, MFSD6, PHACTR2, HES2, FOXO4, JUP, PDK1, MTSS2, KIAA0232, SUN1, TRIM14, NXPE3, PRR12, MID1IP1,
FAM162B, DNMT3A, RUBCN, DPP4, NHLRC2, PPM1L, VPS39, RGS9, THRA, RERG, ZNF652, KIFC3, TUBB4A, GGCX, EVL, UCN, ATP6V0D2, LPCAT1, BMP3, ATXN7L3B, ZMYND11, SALL2, HEY1, HR, CYBRD1,
CADM1, TTC38, KCNQ1, HACD3, TECRL, CNN2, SEMA6C, KDR, FRYL, ADCY5, SORT1, ARID1A, HLF, RUNX1T1, KBTBD13, NTN4, NR3C2, OLFML2A, DAAM2, FAM178B, TMEM59, SLC39A3, FMOD, EHMT1, SMIM10L1,
SLC52A3, SLC25A23, CPNE5, TMEM109, PCDHAC1, ANKRD44, PLTP, BRD3, ANKRD63, EPHA1, MACROH2A2, CIROZ, ZNF329, ULK2, APLP2, KMT2D, PIP4K2B, ZKSCAN1, PCMTD2, ZNF697, CEP120, EPHX1, MANSC1, CCDC141, LRP6,
TMEM50A, FABP1, EFCC1

Gene set: GSE199606_3_v_0_csf2_mouse
wt 0h lung sex female strain c57bl/6n untreated time (h) 0 wild type cells vs ko 72h lung sex female strain c57bl/6n treated ricin time (h) 72 csf2ra / cells (RummaGEO, )
Study: GSE199606
Link: https://rummageo.com/term-search?q=GSE199606
